Organism: Homo sapiens
Source: CM4AI KOLF21J CRISPRi Gene Perturbation Atlas, Harmonizome

Up-regulated genes (229):
NDP HIGD1C GJB1 ITGB7 SLC6A20 OR6B3 NBEAL2 FFAR4 SLX9 OR56B2 RUNDC3A SPEGNB BHMT EPB41L4A HSP90AB1 TFEC POU4F1 SCN7A KCNN3 GSG1L2 CFHR3 GATA3 SIX3 TGM4 TPPP3
LRRC24 SLC6A18 SERPINC1 SGCG H2AC19 ANKRD63 TSSK4 RHEBL1 HINT3 MAP3K7CL GOLGA8N SHISA8 SLC36A3 FOXP1 LOC102724877 OPRK1 CIBAR2 MIP CD19 FXYD2 JAML NECTIN4 ZNF596 TRAF7 CATSPERZ
TRPV3 LIG4 MYO1A IRX2 XCL1 GNGT2 NUTM2G GK DDX5 SYTL5 JCHAIN GREP1 VGLL3 KHDC1L GUCY1A1 ACSM2A FRG2C WDPCP DMBX1 KLRF2 CALM3 AQP7 DESI1 TRPV6 CORT
OR9Q1 FBP2 KCNK9 ITGAM P2RX2 RTL9 C20orf202 C1QL2 OR56A4 SPATA31G1 IP6K3 SMIM41 FZD9 F7 RORC DLL4 TTC36 ARSG GRXCR2 MEIG1 ADORA3 ARHGAP33 KLK7 COPS6 NKX6-2
DHX40 OASL SPOCD1 SAG SLC5A11 SPINK13 ZCCHC12 OTOF UTS2B FBXL18 MYCT1 CFAP184 TGFBR3L ANKRD62 FXN DUS2 C11orf86 NHS MCRIP2 PPP1R27 MYLK4 AKR1C2 MEIKIN MTNAP1 FOXA2
CCL15 ASB12 DNAJB13 FSTL5 COA6 COX8C BAHCC1 GAGE10 BANF2 MLN LMF1 DDX31 TOP3A SPAAR PRSS22 COX6A2 ALDH3A1 GBP3 GNS ASB5 ARSF SPAG6 NPBWR1 FANCD2 MOS
LRRC10B ZAN EPPIN ASAH2 TNNI2 CLSTN1 TRIM7 DNAJC5B FAM180A RSPH4A RPE65 SLC6A12 UFSP2 ANTXRL COLEC12 MYBPHL GJA3 TRAF3IP3 SLC7A7 OVCH1 HES1 STK16 PIRT LMO1 ADAMTSL2
SH2D1B GCKR C1QTNF9B MUCL3 DIRAS3 PRM1 STAP1 PNMA6F GFAP TMEM158 SLC25A27 OR14A16 CSTA C17orf113 SPRR2F DNAJC22 MPL NPR3 ASMT SELENOI SRMS UBR1 ERBB4 RASSF10 CYRIB
DACH2 ZSCAN22 WFDC10B TLR5 MYO1G PAFAH2 TUBB1 IFT27 SPEM1 SPINK9 FAM81B HUNK HES3 TAF9B TNFSF13B SPMIP7 TAS2R42 SPEF1 B4GALNT1 EPGN NLRP6 CTSO NEDD8 KIAA0232 ITGB2
KCNU1 CRK CEP15 PAX5

Silenced gene: GZF1
